Gene list: CPC014 PC3 24H-gr-231-10.0
Species: Homo sapiens
Database: Enrichr library LINCS L1000 Chem Pert
Set type: genes differentially expressed after treatment with a drug or compound
Resource: https://clue.io/

Up-regulated or higher (82):
- AAMDC (adipogenesis associated Mth938 domain containing)
- ABI2 (abl interactor 2)
- ACTL7A (actin like 7A)
- AKAP13 (A-kinase anchoring protein 13)
- ALG12 (ALG12 alpha-1,6-mannosyltransferase)
- ANK1 (ankyrin 1)
- AP1S1 (adaptor related protein complex 1 subunit sigma 1)
- APAF1 (apoptotic peptidase activating factor 1)
- ARHGEF17 (Rho guanine nucleotide exchange factor 17)
- ASAP2 (ArfGAP with SH3 domain, ankyrin repeat and PH domain 2)
- ASCL3 (achaete-scute family bHLH transcription factor 3)
- ATP2B1 (ATPase plasma membrane Ca2+ transporting 1)
- ATP2B3 (ATPase plasma membrane Ca2+ transporting 3)
- BHLHE40 (basic helix-loop-helix family member e40)
- BRD3OS (BRD3 opposite strand)
- C11orf71 (chromosome 11 open reading frame 71)
- C5 (complement C5)
- CA3 (carbonic anhydrase 3)
- CACNA1G (calcium voltage-gated channel subunit alpha1 G)
- CACNB2 (calcium voltage-gated channel auxiliary subunit beta 2)
- CALY (calcyon neuron specific vesicular protein)
- CAPRIN1 (cell cycle associated protein 1)
- CAV2 (caveolin 2)
- CHML (CHM like Rab escort protein)
- CLASP2 (cytoplasmic linker associated protein 2)
- COMMD4 (COMM domain containing 4)
- COPS7B (COP9 signalosome subunit 7B)
- COPS8 (COP9 signalosome subunit 8)
- CPD (carboxypeptidase D)
- CTNNAL1 (catenin alpha like 1)
- CUL5 (cullin 5)
- CXCR5 (C-X-C motif chemokine receptor 5)
- DCAF11 (DDB1 and CUL4 associated factor 11)
- DDB1 (damage specific DNA binding protein 1)
- DNMT1 (DNA methyltransferase 1)
- DUSP22 (dual specificity phosphatase 22)
- DYNC1LI2 (dynein cytoplasmic 1 light intermediate chain 2)
- EHD2 (EH domain containing 2)
- ELP4 (elongator acetyltransferase complex subunit 4)
- FRS2 (fibroblast growth factor receptor substrate 2)
- FUBP1 (far upstream element binding protein 1)
- GULP1 (GULP PTB domain containing engulfment adaptor 1)
- H2BC8 (H2B clustered histone 8)
- H3C3 (H3 clustered histone 3)
- HNRNPD (heterogeneous nuclear ribonucleoprotein D)
- HSPA1L (heat shock protein family A (Hsp70) member 1 like)
- HUS1 (HUS1 checkpoint clamp component)
- IFNGR1 (interferon gamma receptor 1)
- ITGB5 (integrin subunit beta 5)
- JAG2 (jagged canonical Notch ligand 2)
- KIF2C (kinesin family member 2C)
- LMO4 (LIM domain only 4)
- LOC100508797
- MAGI1 (membrane associated guanylate kinase, WW and PDZ domain containing 1)
- MARS1 (methionyl-tRNA synthetase 1)
- MIA2 (MIA SH3 domain ER export factor 2)
- MYO10 (myosin X)
- NFATC4 (nuclear factor of activated T cells 4)
- NPHP4 (nephrocystin 4)
- NRG1 (neuregulin 1)
- NRIP3 (nuclear receptor interacting protein 3)
- OGFRL1 (opioid growth factor receptor like 1)
- PBX1 (PBX homeobox 1)
- PMEPA1 (prostate transmembrane protein, androgen induced 1)
- POU5F1P4 (POU class 5 homeobox 1 pseudogene 4)
- PPP1CA (protein phosphatase 1 catalytic subunit alpha)
- PPP1R7 (protein phosphatase 1 regulatory subunit 7)
- PRAMEF11 (PRAME family member 11)
- PRCP (prolylcarboxypeptidase)
- PRDM5 (PR/SET domain 5)
- PRR14 (proline rich 14)
- PTGES (prostaglandin E synthase)
- SFRP1 (secreted frizzled related protein 1)
- SKP1 (S-phase kinase associated protein 1)
- SMC1A (structural maintenance of chromosomes 1A)
- SYNRG (synergin gamma)
- TBC1D1 (TBC1 domain family member 1)
- TCP11L1 (t-complex 11 like 1)
- TCTA (T cell leukemia translocation altered)
- TM9SF1 (transmembrane 9 superfamily member 1)
- ULK2 (unc-51 like autophagy activating kinase 2)
- ZWINT (ZW10 interacting kinetochore protein)

Down-regulated or lower (89):
AAK1, ABHD11, ACTN4, ACTR5, ADAM3A, ADCY2, ADGRB3, AMZ2, ANKRD36BP2, ANXA11, APC2, APOO, ASB1, ATP6V1D, ATP9A, AURKA, BABAM2, BAD, BCKDK, BCL10, BFSP2, BICD2, BMP1, BTC, CANT1,
CAPRIN2, CAT, CCDC81, CCT5, CD86, CDC6, CFLAR, CHMP6, CIAO3, CLDN7, CNIH1, COASY, CPNE6, CRYZL1, CSH1, CYP2D6, DEGS1, DEPDC5, DNASE1L1, DTNB, DUS2, DYNLT3, EED, ELP5, EPS8L2,
ESRRA, ESS2, ETS2, EVA1B, FADS3, FBN1, FERMT2, FOXO1, GABPB1, GABRG2, GAPDH, GFI1B, GFRA2, GGTLC2, GJB5, GRIN2C, H2AC8, H4C4, HLA-B, HROB, IFNA2, JMJD6, LPGAT1, LYRM1, NALF2,
NIBAN1, NR2C2, OXCT1, PHGDH, PRKACA, PTK2, PTPRC, QTMAN, SH3BP5, SLC14A2, SNCA, STAT5B, TIMM17B, ZC2HC1C
